CPC019 MCF7 24H-BRD-K86027709-10.0
Homo sapiens, Enrichr library LINCS L1000 Chem Pert

Set type: genes differentially expressed after treatment with a drug or compound
Resource: https://clue.io/

Up-regulated or higher (87):
- GHR (growth hormone receptor)
- PTK2B (protein tyrosine kinase 2 beta)
- ACTL7A (actin like 7A)
- PRR5 (proline rich 5)
- BBX (BBX high mobility group box domain containing)
- AKR1A1 (aldo-keto reductase family 1 member A1)
- DECR2 (2,4-dienoyl-CoA reductase 2)
- ECH1 (enoyl-CoA hydratase 1)
- DKK3 (dickkopf Wnt signaling pathway inhibitor 3)
- BNIP3 (BCL2 interacting protein 3)
- ADH5 (alcohol dehydrogenase 5 (class III), chi polypeptide)
- FGFR4 (fibroblast growth factor receptor 4)
- ATXN2L (ataxin 2 like)
- RNF34 (ring finger protein 34)
- SNHG20 (small nucleolar RNA host gene 20)
- NRF1 (nuclear respiratory factor 1)
- LOX (lysyl oxidase)
- RAD54L2 (RAD54 like 2)
- AGRN (agrin)
- VPS26C (VPS26 endosomal protein sorting factor C)
- APEH (acylaminoacyl-peptide hydrolase)
- IDH2 (isocitrate dehydrogenase (NADP(+)) 2)
- CLN5 (CLN5 lysosomal BMP synthase)
- FBXO24 (F-box protein 24)
- RELB (RELB proto-oncogene, NF-kB subunit)
- CNDP2 (carnosine dipeptidase 2)
- ADAR (adenosine deaminase RNA specific)
- IL27RA (interleukin 27 receptor subunit alpha)
- IDUA (alpha-L-iduronidase)
- IL16 (interleukin 16)
- NR0B2 (nuclear receptor subfamily 0 group B member 2)
- DUSP22 (dual specificity phosphatase 22)
- ITGB5 (integrin subunit beta 5)
- INVS (inversin)
- AKT3 (AKT serine/threonine kinase 3)
- RAB14 (RAB14, member RAS oncogene family)
- RBM6 (RNA binding motif protein 6)
- NPR2 (natriuretic peptide receptor 2)
- CEBPD (CCAAT enhancer binding protein delta)
- EEF1D (eukaryotic translation elongation factor 1 delta)
- ISYNA1 (inositol-3-phosphate synthase 1)
- DENR (density regulated re-initiation and release factor)
- PMM2 (phosphomannomutase 2)
- ITGB6 (integrin subunit beta 6)
- MARS1 (methionyl-tRNA synthetase 1)
- SYTL2 (synaptotagmin like 2)
- DPM2 (dolichyl-phosphate mannosyltransferase subunit 2, regulatory)
- FZD9 (frizzled class receptor 9)
- ABCF2 (ATP binding cassette subfamily F member 2)
- DNAH3 (dynein axonemal heavy chain 3)
- CCNA2 (cyclin A2)
- BTNL2 (butyrophilin like 2)
- PECR (peroxisomal trans-2-enoyl-CoA reductase)
- ADCK2 (aarF domain containing kinase 2)
- AKIRIN2-AS1
- CAPG (capping actin protein, gelsolin like)
- ENDOU (endonuclease, poly(U) specific)
- ATP6V0A1 (ATPase H+ transporting V0 subunit a1)
- CDC20 (cell division cycle 20)
- ATP6V0E1 (ATPase H+ transporting V0 subunit e1)
- CRYGA (crystallin gamma A)
- CORO1A (coronin 1A)
- SNX6 (sorting nexin 6)
- CCDC144A (coiled-coil domain containing 144A)
- DPT (dermatopontin)
- ALPG (alkaline phosphatase, germ cell)
- ADARB1 (adenosine deaminase RNA specific B1)
- AK2 (adenylate kinase 2)
- JAG2 (jagged canonical Notch ligand 2)
- PLS1 (plastin 1)
- ADCYAP1 (adenylate cyclase activating polypeptide 1)
- SHC1 (SHC adaptor protein 1)
- GTPBP8 (GTP binding protein 8)
- ASB6 (ankyrin repeat and SOCS box containing 6)
- CGREF1 (cell growth regulator with EF-hand domain 1)
- DDX31 (DEAD-box helicase 31)
- PPP2R5B (protein phosphatase 2 regulatory subunit B'beta)
- LOC100499177
- CFH (complement factor H)
- CASKIN2 (CASK interacting protein 2)
- FIS1 (fission, mitochondrial 1)
- ARF6 (ARF GTPase 6)
- CEP85 (centrosomal protein 85)
- BRD3OS (BRD3 opposite strand)
- APOOL (apolipoprotein O like)
- APOE (apolipoprotein E)
- HIC2 (HIC ZBTB transcriptional repressor 2)

Down-regulated or lower (41):
ADAM5, ADGRE3, AMH, ANKHD1, ANO10, ARHGAP28, ASAH1, ASGR1, ASNS, ATAD3A, ATRX, BCL6, CDHR5, CHRNA4, CNOT4, CYP1A1, DCAKD, DDX19A, DLK1, DUSP4, EED, EIF4EBP1, FBXO28, GABRG2, GFI1B,
GNAT1, GUCY1A2, IARS2, IL1B, JMJD6, KLHL35, MOG, NUDT21, P2RY13, RPS6, SATB1, SHB, STAT5B, TGFBR2, TRAM2, TUBB6
